Organism: Homo sapiens
Source: Enrichr library LINCS L1000 Chem Pert
Set type: genes differentially expressed after treatment with a drug or compound
Resource: https://clue.io/

Up-regulated or higher (101):
ABCF2, ABR, ADCY2, ADH5, ADIPOR1, AFP, AK2, ANKRD17, AOX1, AP2S1, APMAP, AQP1, ARID1A, ARL4C, ASMT, ATP11A, ATP1A1, ATP2B1, BAP1, BCKDK, BCL10, C5, C6orf62, CACNG4, CACNG5,
CAPN10, CASP6, CBLL1, CCDC25, CCL25, CCND2, CD244, CD99, CDC14B, CDH2, CEP72, CHKB, CHMP4A, CNPY2, CRCP, DCAF11, E2F2, EIF1AX, EIF2S2, EMC7, EPOR, ESR1, FBXL12, FLNA, FLT1,
FOXRED2, GCM2, GPC4, GPR22, GREM2, GUCY1B1, GYPA, GZMA, HDC, HIGD1B, HIGD2A, HSD17B11, IFNA2, IL22RA1, ITGB3, JPT2, JUN, KRT12, KRT5, LDB1, MAP2K5, MNAT1, MPIG6B, NOS3, NPAS2,
NR0B1, NR0B2, NR2F6, PKP3, PMPCA, PNLIPRP2, PPP1CC, PUDP, RAD50, RAD51C, RARB, RBCK1, REX1BD, RGS9, RNGTT, SLC5A6, SMNDC1, SPACA9, ST3GAL6, SYK, TAF1A, TANC2, TRAPPC3, UBE2C, UBQLN2,
VWA7

Down-regulated or lower (88):
DAXX, SQSTM1, ASB8, DEGS1, EPOR, TIMELESS, CCDC28B, FXYD6, TNFRSF21, DBI, HROB, ACOT7, HOXD10, CD47, TMCO1, CLEC1B, COG7, CD86, GFPT1, GABRR2, EVA1B, CD320, DMPK, FERMT2, EPHA4,
CD84, ARAP3, CLEC16A, RECK, ALPK3, OXCT1, CDC6, NGRN, ATP6V1D, EXOSC2, PSMD2, PSME2, NRAS, ANKRD36BP2, TRIM2, EED, ASB1, ACTR5, DDX3X, APC2, NUP133, CHST3, CNIH1, CDH18, DKK3,
NUS1P3, STAT5B, COPB2, ARL1, GTF2A1, ACTB, ACAA1, CACNB1, FYN, PHGDH, CTSE, IFNA14, CTSD, HNRNPH2, DUSP3, ANKRD27, BTN3A1, CES3, MAPKAPK2, CDC16, DNMBP, ITGB5, DCTN5, COL4A3, AGGF1,
API5, AURKA, ACKR2, ATXN7L1, EMC8, CDK6, RPN1, COL18A1, MAN2B1, FDFT1, CLINT1, CHL1, BHLHE40

Gene set: CPC005 PC3 24H-cercosporin-10.0
